Gene set: Omeprazole_LS 180
Species: Homo sapiens
Database: Harmonizome dataset Tahoe Therapeutics Tahoe 100M Perturbation Atlas
Description: Omeprazole perturbation in LS 180 cell line (Tahoe Therapeutics)
Set type: drug perturbation
Association: gene-drug perturbation associations by differential expression of gene following drug perturbation
Measurement: gene expression by RNA-seq

Increased expression (100):
HSP90B1, ITGA6, SLC12A2, FAT1, GAPDH, HSP90AB1, PABPC1, SPTBN1, PTMA, EZR, CEMIP, LDHA, DSPP, KRT18, HSPA5, ENO1, TXNIP, ANXA2, HSPD1, LMO7, MUC6, MLEC, P4HA1, NPSR1, PGK1,
FAM13A, CCNY, FOS, GPHN, ASPH, GMDS, CANX, EEF2, AGAP1, MED13L, NDRG1, NALF1, YWHAZ, HNRNPA2B1, RBPJ, MGAT5, CALR, PDIA3, PKM, ANXA1, FLNB, KIF5B, EMP1, GOLGA4, CD46,
PCBP2, EPS8, UBA6, ITGB1, ESYT2, HNRNPA1, ITPRID2, IQGAP1, GRIN2B, MACF1, KRT19, GFPT1, KRT8, TRIM2, AHNAK, PIGR, RNF145, MBNL2, VEGFA, BCAT1, VMP1, PDIA6, AFF1, FNDC3B, SETD5,
NCOR1, PHLDA1, SLCO1B3, EPCAM, WAC, CSNK1A1, ZNF292, PPARG, SCD, UBE2H, ITPR2, PTBP3, FNBP1L, TTC3, CLTC, TPM3, ANKRD17, SLC2A1, FHIP1A, HSD17B12, MBNL1, LRBA, MYH9, EEF1A1, NPM1

Decreased expression (100):
- TPT1 (tumor protein, translationally-controlled 1)
- CD55 (CD55 molecule (Cromer blood group))
- TMSB10 (thymosin beta 10)
- RPLP1 (ribosomal protein lateral stalk subunit P1)
- RPL35A (ribosomal protein L35a)
- RPS12 (ribosomal protein S12)
- RPL36 (ribosomal protein L36)
- RPL9 (ribosomal protein L9)
- RPLP2 (ribosomal protein lateral stalk subunit P2)
- RPL26 (ribosomal protein L26)
- RPS6 (ribosomal protein S6)
- RPL34 (ribosomal protein L34)
- RPS24 (ribosomal protein S24)
- RPS8 (ribosomal protein S8)
- RPS19 (ribosomal protein S19)
- RPL37A (ribosomal protein L37a)
- ISG15 (ISG15 ubiquitin like modifier)
- MT2A (metallothionein 2A)
- S100P (S100 calcium binding protein P)
- ACTG1 (actin gamma 1)
- RPL23 (ribosomal protein L23)
- RPL30 (ribosomal protein L30)
- FTL (ferritin light chain)
- MUC5AC (mucin 5AC, oligomeric mucus/gel-forming)
- HMGB1 (high mobility group box 1)
- RPS25 (ribosomal protein S25)
- RPS27 (ribosomal protein S27)
- RPL28 (ribosomal protein L28)
- PRSS3 (serine protease 3)
- RPS17 (ribosomal protein S17)
- RPS29 (ribosomal protein S29)
- RIGI (RNA sensor RIG-I)
- RPL27 (ribosomal protein L27)
- RPL38 (ribosomal protein L38)
- RPL17-C18orf32 (RPL17-C18orf32 readthrough)
- RPS20 (ribosomal protein S20)
- RPL37 (ribosomal protein L37)
- RPS3 (ribosomal protein S3)
- RPL5 (ribosomal protein L5)
- RPL35 (ribosomal protein L35)
- IER3 (immediate early response 3)
- RPS27A (ribosomal protein S27a)
- RPS16 (ribosomal protein S16)
- ONECUT3 (one cut homeobox 3)
- RPL13A (ribosomal protein L13a)
- RPL36AL (ribosomal protein L36a like)
- RPL36A (ribosomal protein L36a)
- TFF1 (trefoil factor 1)
- PCED1B (PC-esterase domain containing 1B)
- TPTEP2-CSNK1E (TPTEP2-CSNK1E readthrough)
- RPS21 (ribosomal protein S21)
- TRAPPC12 (trafficking protein particle complex subunit 12)
- RPL7A (ribosomal protein L7a)
- RPL31 (ribosomal protein L31)
- RPS26 (ribosomal protein S26)
- FAF1 (Fas associated factor 1)
- LRRK1 (leucine rich repeat kinase 1)
- ZNF254 (zinc finger protein 254)
- RPL18 (ribosomal protein L18)
- PRMT2 (protein arginine methyltransferase 2)
- SAMD4A (sterile alpha motif domain containing 4A)
- UQCRB (ubiquinol-cytochrome c reductase binding protein)
- AHI1 (Abelson helper integration site 1)
- POF1B (POF1B actin binding protein)
- GPC6 (glypican 6)
- ZBTB7A (zinc finger and BTB domain containing 7A)
- NSA2 (NSA2 ribosome biogenesis factor)
- FAU (FAU ubiquitin like and ribosomal protein S30 fusion)
- PPARA (peroxisome proliferator activated receptor alpha)
- CEACAM5 (CEA cell adhesion molecule 5)
- LRRTM4 (leucine rich repeat transmembrane neuronal 4)
- BMAL2 (basic helix-loop-helix ARNT like 2)
- AOPEP (aminopeptidase O (putative))
- MRPL33 (mitochondrial ribosomal protein L33)
- CDPF1 (cysteine rich DPF motif domain containing 1)
- TMEM45B (transmembrane protein 45B)
- HMGXB4 (HMG-box containing 4)
- TOMM7 (translocase of outer mitochondrial membrane 7)
- ENOSF1 (enolase superfamily member 1)
- RPS28 (ribosomal protein S28)
- NSRP1 (nuclear speckle splicing regulatory protein 1)
- ANTXR2 (ANTXR cell adhesion molecule 2)
- MIDN (midnolin)
- TEP1 (telomerase associated protein 1)
- GNAS (GNAS complex locus)
- KIAA1217 (KIAA1217)
- MMP24OS (MMP24 opposite strand)
- RABGEF1 (RAB guanine nucleotide exchange factor 1)
- RPS13 (ribosomal protein S13)
- LURAP1L (leucine rich adaptor protein 1 like)
- RPL41 (ribosomal protein L41)
- RPS14 (ribosomal protein S14)
- RPL6 (ribosomal protein L6)
- ARHGEF18 (Rho/Rac guanine nucleotide exchange factor 18)
- ARHGEF4 (Rho guanine nucleotide exchange factor 4)
- H1-4 (H1.4 linker histone, cluster member)
- FAAH2 (fatty acid amide hydrolase 2)
- CHAF1A (chromatin assembly factor 1 subunit A)
- ASCC3 (activating signal cointegrator 1 complex subunit 3)
- CYP3A5 (cytochrome P450 family 3 subfamily A member 5)
